# LJP005 A375 24H-geldanamycin-3.33

Organism: Homo sapiens
Source: Enrichr library LINCS L1000 Chem Pert
Set type: genes differentially expressed after treatment with a drug or compound
Resource: https://clue.io/

Up-regulated or higher (112):
- ACKR3 (atypical chemokine receptor 3)
- ACSF2 (acyl-CoA synthetase family member 2)
- AKR1C1 (aldo-keto reductase family 1 member C1)
- ARID5B (AT-rich interaction domain 5B)
- ASNS (asparagine synthetase (glutamine-hydrolyzing))
- ASS1 (argininosuccinate synthase 1)
- ATF3 (activating transcription factor 3)
- ATG14 (autophagy related 14)
- BAX (BCL2 associated X, apoptosis regulator)
- BSDC1 (BSD domain containing 1)
- BST2 (bone marrow stromal cell antigen 2)
- BTG2 (BTG anti-proliferation factor 2)
- CBLB (Cbl proto-oncogene B)
- CCDC28A (coiled-coil domain containing 28A)
- CCNG1 (cyclin G1)
- CDK7 (cyclin dependent kinase 7)
- CDKN1A (cyclin dependent kinase inhibitor 1A)
- CES2 (carboxylesterase 2)
- CFB (complement factor B)
- CITED2 (Cbp/p300 interacting transactivator with ED-rich tail 2)
- COBLL1 (cordon-bleu WH2 repeat protein like 1)
- COQ8A (coenzyme Q8A)
- CRYAB (crystallin alpha B)
- CYFIP2 (cytoplasmic FMR1 interacting protein 2)
- DAPK1 (death associated protein kinase 1)
- DDB2 (damage specific DNA binding protein 2)
- DLK1 (delta like non-canonical Notch ligand 1)
- DNAJB1 (DnaJ heat shock protein family (Hsp40) member B1)
- DNAJB6 (DnaJ heat shock protein family (Hsp40) member B6)
- EIF2S3 (eukaryotic translation initiation factor 2 subunit gamma)
- EIF4B (eukaryotic translation initiation factor 4B)
- ELP1 (elongator acetyltransferase complex subunit 1)
- FAM117A (family with sequence similarity 117 member A)
- FAS (Fas cell surface death receptor)
- FDXR (ferredoxin reductase)
- FNBP1 (formin binding protein 1)
- FOLR1 (folate receptor alpha)
- FTH1 (ferritin heavy chain 1)
- FXR1 (FMR1 autosomal homolog 1)
- GABARAPL1 (GABA type A receptor associated protein like 1)
- GDPD5 (glycerophosphodiester phosphodiesterase domain containing 5)
- GLUL (glutamate-ammonia ligase)
- GNS (glucosamine (N-acetyl)-6-sulfatase)
- GOLGA8B (golgin A8 family member B)
- GPNMB (glycoprotein nmb)
- H1-2 (H1.2 linker histone, cluster member)
- H2AC6 (H2A clustered histone 6)
- H2BC5 (H2B clustered histone 5)
- HOXB2 (homeobox B2)
- HSPA1A (heat shock protein family A (Hsp70) member 1A)
- HSPA4L (heat shock protein family A (Hsp70) member 4 like)
- HSPA8 (heat shock protein family A (Hsp70) member 8)
- HSPH1 (heat shock protein family H (Hsp110) member 1)
- HTR2B (5-hydroxytryptamine receptor 2B)
- IFITM1 (interferon induced transmembrane protein 1)
- ISCU (iron-sulfur cluster assembly enzyme)
- JAM3 (junctional adhesion molecule 3)
- KCNH2 (potassium voltage-gated channel subfamily H member 2)
- KIZ (kizuna centrosomal protein)
- LETMD1 (LETM1 domain containing 1)
- LRPPRC (leucine rich pentatricopeptide repeat containing)
- MAOA (monoamine oxidase A)
- MDM2 (MDM2 proto-oncogene)
- MXI1 (MAX interactor 1, dimerization protein)
- NEFH (neurofilament heavy chain)
- NEU1 (neuraminidase 1)
- NUPR1 (nuclear protein 1, transcriptional regulator)
- NXN (nucleoredoxin)
- OSBPL2 (oxysterol binding protein like 2)
- OSBPL9 (oxysterol binding protein like 9)
- P3H2 (prolyl 3-hydroxylase 2)
- P4HA2 (prolyl 4-hydroxylase subunit alpha 2)
- PBXIP1 (PBX homeobox interacting protein 1)
- PDCD4 (programmed cell death 4)
- PDIA3 (protein disulfide isomerase family A member 3)
- PEG3 (paternally expressed 3)
- PLEKHM1 (pleckstrin homology and RUN domain containing M1)
- PLXNB2 (plexin B2)
- POLR1D (RNA polymerase I and III subunit D)
- QPRT (quinolinate phosphoribosyltransferase)
- RABGAP1L (RAB GTPase activating protein 1 like)
- RAPGEF2 (Rap guanine nucleotide exchange factor 2)
- RCN1 (reticulocalbin 1)
- RGS2 (regulator of G protein signaling 2)
- RPL28 (ribosomal protein L28)
- RPL31 (ribosomal protein L31)
- RPS27L (ribosomal protein S27 like)
- SCUBE2 (signal peptide, CUB domain and EGF like domain containing 2)
- SELENOP (selenoprotein P)
- SESN1 (sestrin 1)
- SLC11A2 (solute carrier family 11 member 2)
- SLC2A3 (solute carrier family 2 member 3)
- SNX6 (sorting nexin 6)
- SOX4 (SRY-box transcription factor 4)
- SP140L (SP140 like nuclear body protein)
- SPATA20 (spermatogenesis associated 20)
- SPR (sepiapterin reductase)
- ST13 (ST13 Hsp70 interacting protein)
- ST6GAL1 (ST6 beta-galactoside alpha-2,6-sialyltransferase 1)
- STAR (steroidogenic acute regulatory protein)
- SULT1A1 (sulfotransferase family 1A member 1)
- TNFRSF10B (TNF receptor superfamily member 10b)
- TNNC1 (troponin C1, slow skeletal and cardiac type)
- TOX (thymocyte selection associated high mobility group box)
- TRIM22 (tripartite motif containing 22)
- TTC39A (tetratricopeptide repeat domain 39A)
- TUSC3 (tumor suppressor candidate 3)
- USP3 (ubiquitin specific peptidase 3)
- XIST (X inactive specific transcript)
- YPEL5 (yippee like 5)
- ZMAT3 (zinc finger matrin-type 3)
- ZNF91 (zinc finger protein 91)

Down-regulated or lower (183):
ADAM19 ADRB2 AKAP12 ALDH1A3 AMDHD2 ANO1 AREG ASF1B ASPM AURKB BCAR3 BIRC5 CALD1 CAMK2N1 CBFB CCDC85B CCN1 CCN2 CCNA2 CCND1 CCNE2 CD24 CDC25A CDC6 CDCA3
CDCA4 CDH11 CDK1 CDK2 CDKN3 CEMIP2 CENPA CENPU CEP55 CHSY1 CKLF CMTM6 COL13A1 COL4A1 COL4A2 COL9A3 CST1 CST6 CXCL14 DCBLD2 DKK1 DOCK4 DTL DUSP4 DUSP6
DYNLT3 EDNRB EFNB2 EGR3 ELK3 EMP1 ENO1 EPHA2 EREG ETV1 ETV5 F2RL1 FABP4 FABP5 FABP7 FADD FEN1 FOSL1 FOXM1 FZD7 GAS7 GATM GINS2 GNG11 H2AX
HES1 HHEX HJURP HLA-DMA HLA-DPA1 HLA-DPB1 HLA-DRA HMGA1 HMGA2 ID1 ID3 IER2 IER3 IGF2BP3 IGFBP3 IGFBP4 IGFBP7 INHBA ITGA6 ITGAE JADE2 JAG1 KHDRBS3 KIF14 LAMB1
LEF1 LIF MARCKSL1 MCM10 MCM4 MEGF9 MGLL MGP MKI67 MMD MSN MYBL2 NAV3 NBN NCAPG NEIL3 NES NET1 NETO2 NRGN NRP1 NT5E NTM NUSAP1 OSBPL10
P2RX5 PCSK1 PDGFRA PHLDA1 PHLDA2 PITPNC1 PLAT PLAU PLAUR PLK1 PLPP2 PMEPA1 PMP22 POSTN PPARG PRKD3 PTPN12 QPCT RAB31 RMI1 RNF128 RRM2 S100B SERPINE2 SLC20A1
SMOX SNAI2 SOX9 SPATS2L SPC25 SPRY2 SPRY4 ST3GAL5 STC1 STK17A STX1A SYNM TACC3 TCL1A TGFA TGFBI THBD THBS1 TIMP3 TIPARP TLR4 TM4SF1 TNC TOP2A TPX2
TRIB2 TSPAN4 TSPAN5 UBE2C UPP1 WWTR1 YKT6 ZWINT
